K562 KW-2449 1ΜM 24H
Homo sapiens, Enrichr library Sciplex Drug Perturbation Signatures 2025

Set type: genes differentially expressed after treatment with a drug or compound
Resource: https://jaspar.elixir.no/

Up-regulated or higher (498):
PDZD8 HEPH SUMF1 SLC30A5 SNX25 ADAM10 H3C4 LRBA NIPBL GPR137 TOP3B TMEM135 RAB10 SLMAP H3-3B VAV1 SLC11A2 PRIMPOL JAK2 NVL PAXIP1 TFPI CUX1 ABL2 RPL37
WDR33 SOCS4 SMC5 MYO16 ATP6V0A1 COG5 RANBP10 CASP6 DYRK1A CHPT1 DENND4A SIK2 ETF1 KDM2A CYTH1 PDPR ELOVL6 RYK KEL CHD9 MGA UBR1 AOPEP DGCR8 CTSD
GABPB2 HELZ PCNX4 POLK YIF1B SETDB1 MCU TCFL5 DCBLD2 DIP2A DRC8 WDR48 HIBADH ZNF394 GPATCH8 RIOK3 NCOA1 ATP11B KAT2B MARCHF8 OXNAD1 ZDHHC14 TAMM41 CHCHD3 RPS3
LYRM7 ABHD5 LPGAT1 RABGAP1L ELAPOR2 NR6A1 FAM24B ABO RAD51B ASF1B RPL37A DENND4C SHLD2 CTCF STIL VKORC1L1 AMBRA1 PHIP ABHD18 SIK3 DCAF5 UGCG SIN3A EPB41 HACD3
NDUFAF6 FAF1 RHAG SMURF1 RC3H2 LYL1 TMEM131L ANK1 PI4KA STEAP1B RAP1GDS1 LMBR1 RPS2 CPQ SNX14 USP49 ATP1B3 CMC1 ABCC1 GNAQ ANO10 PNKP MZF1 TUBGCP5 PIP4K2A
PIGU PTTG1IP TOMM20 PHKB PPARA PHC3 NAPEPLD C2CD3 MBTD1 NR2C2 ERMAP SCFD1 MANBA RBM20 CDH12 AKAP9 NUDC KDM6A UQCRH VAPA ACYP2 BTAF1 CEP192 ADNP2 RBM33
LETMD1 RNF138 PPM1H DSCAM PEX13 ISYNA1 MTREX KIAA0319L SEM1 CDKL1 PDSS2 FBXO9 SFXN4 PLA2G12A MON2 RABGAP1 WDR7 LDAH HSDL2 FBXO42 ANKRD17 HNRNPLL PLCB1 EEIG2 DHRS3
ATP2C1 ARL6IP6 TIMM17A PLD3 ASXL2 IGF2BP3 PHF19 NSD2 NPL P2RX1 KIAA1958 PRKAR2B EPHB4 SRSF10 APOOL AGAP1 TTC19 TNRC6B KIAA0232 RPL6 CD47 LNPK SHPRH AHCTF1 ARID4A
AIRIM SOAT1 PRPSAP1 IQGAP2 NLRP1 GRK5 HERC4 RAB5A SESN1 LMAN1 PHLPP1 ZCCHC7 UBE2E3 STAT3 STRN3 OLA1 SYCP2L C1D GOLGA1 LTBP1 STRBP USP34 SCAF11 AFF1 BRIP1
SIMC1 RELN RAB28 TTC14 WDR45 BRD10 MARCHF7 GSE1 SLC44A5 DNAH14 LIMK2 PRKAA1 SLC30A10 PFKFB4 MOB1B LPIN1 COMMD1 NBAS ARHGAP5 ZFC3H1 NKTR MAP3K5 PANK3 MAST4 KAT6A
HIP1 PCDH9 ACSM3 ZFPM2 DNAJC6 ZEB2 RREB1 RYBP TFR2 FAM120A UBE2D3 TBC1D5 CAMKMT FANCA NDUFAF1 ASAP1 PRKN ENSA AGO3 DNAAF9 BSG GAB3 ROCK2 AGAP3 AMMECR1
STIM1 PTH2R SDCCAG8 CENPP ASAH1 ERC1 TNFAIP8 FAM222B ZNF207 BCR GLS2 GALK2 GDPD1 CDK13 ESCO1 INTS4 ABI1 UCK2 ARHGAP35 DTNBP1 ATG10 R3HDM2 PROC STT3B BLVRB
RERE ZNF609 UBE2D2 ANKRD28 PHYKPL TXK INVS KIFAP3 PLCL1 EPS15 RPL19 QTMAN CPPED1 ZNF721 TANGO2 CYTH3 HSPG2 RSU1 GALNT10 NIPAL3 RIPOR3 WNK1 RPS27 CR1L H2BC5
ST3GAL3 TCF12 PTPRJ CRLS1 TNKS KHDC4 PCYOX1 HIRA ZBTB35 CEP57 TLK1 PIK3CA ANXA7 SLC35E3 VWDE CDC27 SRSF4 HEATR5B LOC112694756 AHCYL2 ST8SIA6 SLC25A21 FBXL20 LRRFIP2 TDG
PMEPA1 EML2 SPIRE1 RORA MAPK8 PPIL2 UNC13B MITF PRIM2 IKZF1 OSBPL8 TRIM33 ASH2L MFSD8 MTHFR AKR1C2 UBE4B MUSK RCOR1 RBL1 H2BC8 POC5 UBE3C ELP4 LIMD1
SLC19A1 FAXDC2 SRPK2 DNM1L NEK1 SLC13A3 XPO7 USP9X ELF2 SNX9 MICAL3 BRCA1 PHF21A PTGES3 HBG2 ALDH1A1 SGMS1 MEF2C USP32 SPTA1 TANK TMEM245 H2AC6 WDR59 KANSL1
CEP57L1 YIPF5 FANCL METTL15 OR2AT4 MARK3 RHCE SUMO2 ANAPC16 TRIM44 HYCC1 IPO9 CLASP1 MED27 RLF TRIT1 ZNF846 RAD51C BRWD1 DGCR2 REEP3 KDM7A GALNT5 RNFT2 SLC25A37
FOXK1 PACSIN2 EXOC6B RNF24 ABL1 HBG1 RPLP1 CORO2A GATAD2B LATS1 ZNF438 FBXO34 TENM1 PPP1R12B DHX33 SFPQ TAOK3 PRDX4 PDS5A ZNF445 TASP1 BCL2L13 CALN1 KMT2A DIS3L2
SLC25A36 MBD5 DOCK9 ZDHHC17 BRINP3 NFATC2 FKBP14 GMPR CNOT2 PEX14 PSMA1 KMT2C STRN TFDP2 CNST NUP214 FARS2 KCNH2 DMD RSF1 HIPK2 HERC1 TSEN2 ARHGAP24 STAT5B
ASH1L CAB39 ZFPM1 LRCH3 KDELR1 SOD2 KDM2B USP24 RB1CC1 ATM SATB2 RAPGEF2 LMO2 POT1 AGO2 ARHGEF12 RPS6KC1 UBR4 VPS26A ACER3 FYN LIN54 AATF

Down-regulated or lower (500):
ACADM, ACAP2, ACBD3, ACBD6, ACOD1, ACTG1, ACTN4, ACTR2, ADAMTS14, ADARB1, ADGRB3, ADGRE2, ADGRE5, ADGRV1, ADNP, AFG2A, AGPS, AHCY, AHCYL1, AHDC1, AIG1, AK1, AKAP11, ALDH1A2, ALG13,
AMOTL1, ANK3, ANKRD11, ANTXR2, AP2B1, API5, APOO, ARHGAP21, ARHGAP6, ARHGDIA, ARHGEF2, ARIH1, ARL15, ARL8B, ASPM, ATAD2, ATP1A4, ATP6V1E1, ATXN10, BACH2, BAZ1A, BCAS3, BCCIP, BCL2L1, BIRC6,
BMP2K, BRAF, CALR, CALU, CARD11, CASS4, CBFA2T3, CCDC47, CCDC88A, CCNI, CCT3, CD44, CD53, CDC14A, CDC25C, CDCP1, CDKAL1, CELF2, CENPF, CEP295, CEP350, CEP85, CFAP161, CFH, CHD4,
CHST11, CKB, CLIC1, CLIC4, CLIP1, CLPTM1, CLTA, CNKSR3, CNTNAP2, COMMD10, COX8A, CPEB4, CRADD, CRKL, CRY1, CS, CSE1L, CSNK2A2, CTSC, CTSH, DAZAP1, DCHS2, DDX17, DDX56, DHCR7,
DHX9, DIAPH1, DIAPH3, DLGAP3, DLGAP5, DNA2, DNAJB14, DNAJC5, DSG2, DYNC1H1, DYNC1I2, ECPAS, EFTUD2, EIF1, EIF2AK3, EIF2S3, EIF3I, EIF3J, EIF4G1, EIF5B, ELOF1, ELOVL5, ENO1, ENPP3, ERI3,
ESRRB, ESYT1, ETFA, ETV6, F2RL3, FAM13B, FAM20B, FAM78A, FANCD2, FBL, FBXL13, FDPS, FERMT3, FGF13, FHIT, FLNA, FLNB, FLNC, FNBP4, FNDC3B, FOXJ3, FOXK2, FRRS1, FTH1, FTL,
GAB2, GABRG3, GAPDH, GART, GBE1, GCLM, GCN1, GEMIN5, GFPT1, GLMN, GLUL, GNB1, GPAT3, GPATCH4, GPSM2, GRAP2, GTF3C1, HAUS6, HCFC1, HDAC3, HECTD1, HLCS, HMGCS1, HNRNPA3, HNRNPF,
HNRNPM, HNRNPUL1, HOMER1, HOXB3, HP1BP3, HPCAL1, HSP90AA1, HSP90AB1, HSP90B1, HSPA4, HSPA9, HYOU1, IMMP2L, IPO7, IQGAP1, ITGA5, JAK1, KATNA1, KCNQ5, KDM1B, KDM4B, KIF13A, KIF20B, KIF2A, KIF2C,
KLHDC10, KMT2E, KMT5B, KRT8, LAPTM4B, LAPTM5, LARP1, LDHA, LDHB, LDLR, LIN28B, LMNA, LONP1, LRP12, LRRC8B, LSG1, LTBP4, LYN, MACC1, MACF1, MACO1, MAGT1, MAML2, MAN1A1, MAP1B,
MAP2K1, MARCHF3, MBOAT2, MCM4, MCM6, MED13, MED13L, MEIOB, METAP1, METTL16, METTL2B, MFSD12, MGAT5, MIA3, MKI67, MKNK1, MLEC, MRPL13, MRPS27, MSI2, MTHFD1L, MTMR4, MYADM, MYCBP2, MYO18B,
NAA25, NAA35, NAP1L1, NAV1, NCAPH, NCKAP1, NDE1, NDUFA10, NFATC3, NFX1, NGLY1, NIBAN2, NLK, NMT1, NMU, NOL10, NOL9, NPAT, NPLOC4, NPM1, NR2C1, NR2F2, NRDC, NSD1, NUCKS1,
NUSAP1, OPA3, ORC5, P4HB, PABPC1, PAFAH1B1, PAN3, PARD3B, PARD6B, PARN, PBK, PCM1, PCSK6, PDE4DIP, PDE8A, PDIA3, PDXDC1, PHACTR2, PHTF2, PIK3C2A, PIK3CB, PIP5K1A, PITPNA, PJA2, PKM,
PLOD1, POM121C, POTEF, PPFIA1, PPIP5K2, PPM1E, PPP2R5A, PPP3CB, PRDX5, PRKCA, PRKCB, PRKD2, PRKDC, PRPF38B, PRPF40A, PRR11, PRRC2C, PSMA5, PSMB1, PSMD1, PSMD2, PSME4, PSPC1, PTK2, PTPN7,
PTPRB, PTPRC, PXDN, QRICH1, QSER1, RAB11FIP1, RABEP2, RABEPK, RAC2, RAI14, RAN, RBM23, RBM6, RBMX, RBPJ, RFC2, RFWD3, RFX3, RHOBTB3, RHOH, RIPK1, RNF168, RNF213, RNF38, RPL14,
RPL29, RPL30, RPL7L1, RPL8, RPLP2, RPRD1A, RPS15, RPS24, RPS5, RPS6, RPSA, RRM2, RTN4, SACK1A, SAMSN1, SCAF8, SCARB1, SCD, SCG3, SCMH1, SCN9A, SCYL1, SEC13, SEMA4B, SENP5,
SEPTIN9, SERBP1, SERINC3, SERPINE1, SET, SINHCAF, SKA2, SKAP2, SKP1, SLA2, SLC1A5, SLC25A42, SLC27A5, SLC2A3, SLC35F2, SLC3A2, SLC6A6, SLC6A8, SLC7A11, SLC7A6, SLTM, SMAD3, SMC3, SMC6, SMYD3,
SON, SORBS1, SORT1, SOS1, SOX6, SP100, SPAG9, SPG11, SPIDR, SPPL2A, SPTBN1, SQSTM1, SRP72, SRRM2, SS18, SSBP2, SSR1, ST6GAL1, STAG2, STAT5A, STK4, STMN1, STON2, STXBP5, SUCLG2,
SUN1, SUPT6H, SYNJ2, SYTL2, TAC4, TACC1, TBL1XR1, TCEA1, TCF25, TCF7L2, TET3, TGFB1, TGFBR3, TGOLN2, THOC2, TIMP1, TJP1, TMC6, TMEM116, TMEM120B, TMEM165, TMEM209, TMEM273, TMEM50B, TMEM87A,
TNFRSF10A, TNIK, TNPO3, TOP2A, TP53BP1, TPM4, TPST2, TPX2, TRA2B, TRAM1, TRAPPC8, TRIM28, TSC22D2, TTC1, TTF2, TUBB, TWSG1, UBA2, UBAC1, UBE2B, UBE2L3, UBE3A, UBL4A, UBP1, UBR2,
UBR5, UBXN4, UCHL5, USP6NL, UVRAG, VCL, VIM, VPS35, WAC, WARS1, WASF2, WDR26, WT1, XIAP, XRCC4, XRCC5, YES1, YWHAZ, ZBED4, ZC3HAV1, ZFYVE28, ZMYND8, ZNF146, ZNF397, ZNF83
